N6-methyladenosine-2626
Homo sapiens, Harmonizome dataset CMAP Signatures of Differentially Expressed Genes for Small Molecules

Set type: small molecule perturbation
Association: gene-small molecule associations by differential expression of gene following small molecule perturbation
Measurement: gene expression by microarray

Increased expression (98):
- ADTRP (androgen dependent TFPI regulating protein)
- ALG12 (ALG12 alpha-1,6-mannosyltransferase)
- AP2B1 (adaptor related protein complex 2 subunit beta 1)
- AP5Z1 (adaptor related protein complex 5 subunit zeta 1)
- APOBEC3C (apolipoprotein B mRNA editing enzyme catalytic subunit 3C)
- ARHGEF5 (Rho guanine nucleotide exchange factor 5)
- ATP6V0A4 (ATPase H+ transporting V0 subunit a4)
- BGLAP (bone gamma-carboxyglutamate protein)
- BMP1 (bone morphogenetic protein 1)
- BMP2 (bone morphogenetic protein 2)
- BTBD7 (BTB domain containing 7)
- BTG2 (BTG anti-proliferation factor 2)
- CASP9 (caspase 9)
- CBL (Cbl proto-oncogene)
- CD70 (CD70 molecule)
- CEACAM5 (CEA cell adhesion molecule 5)
- CFAP45 (cilia and flagella associated protein 45)
- CLBA1 (clathrin binding box of aftiphilin containing 1)
- CNPY4 (canopy FGF signaling regulator 4)
- COL1A1 (collagen type I alpha 1 chain)
- COL2A1 (collagen type II alpha 1 chain)
- CPN2 (carboxypeptidase N subunit 2)
- CST4 (cystatin S)
- CSTA (cystatin A)
- CYP26A1 (cytochrome P450 family 26 subfamily A member 1)
- DHRS3 (dehydrogenase/reductase 3)
- DNAL4 (dynein axonemal light chain 4)
- ELOA2 (elongin A2)
- EPAS1 (endothelial PAS domain protein 1)
- EPB41L1 (erythrocyte membrane protein band 4.1 like 1)
- EPS8L1 (EPS8 signaling adaptor L1)
- ERO1B (endoplasmic reticulum oxidoreductase 1 beta)
- FAM30A (family with sequence similarity 30 member A)
- FGF16 (fibroblast growth factor 16)
- FLJ11710
- FOXN2 (forkhead box N2)
- FXR2 (FMR1 autosomal homolog 2)
- GAB1 (GRB2 associated binding protein 1)
- GIMAP5 (GTPase, IMAP family member 5)
- GTPBP1 (GTP binding protein 1)
- HDAC11 (histone deacetylase 11)
- HLCS (holocarboxylase synthetase)
- HNF1B (HNF1 homeobox B)
- HTR5A (5-hydroxytryptamine receptor 5A)
- KANSL1L (KAT8 regulatory NSL complex subunit 1 like)
- KRT15 (keratin 15)
- LILRA1 (leukocyte immunoglobulin like receptor A1)
- LMO2 (LIM domain only 2)
- MAFF (MAF bZIP transcription factor F)
- MED28 (mediator complex subunit 28)
- MOCS1 (molybdenum cofactor synthesis 1)
- MRTFA (myocardin related transcription factor A)
- MS4A1 (membrane spanning 4-domains A1)
- MTA2 (metastasis associated 1 family member 2)
- MYO1E (myosin IE)
- NIN (ninein)
- NOL12 (nucleolar protein 12)
- NOS1 (nitric oxide synthase 1)
- NUDCD3 (NudC domain containing 3)
- OPA3 (outer mitochondrial membrane lipid metabolism regulator OPA3)
- OR10J1 (olfactory receptor family 10 subfamily J member 1)
- PCDHB8 (protocadherin beta 8)
- PLA2G10 (phospholipase A2 group X)
- PLCB1 (phospholipase C beta 1)
- POMT2 (protein O-mannosyltransferase 2)
- PRMT2 (protein arginine methyltransferase 2)
- PRRG4 (proline rich and Gla domain 4)
- PTGDS (prostaglandin D2 synthase)
- PTGS1 (prostaglandin-endoperoxide synthase 1)
- RAB36 (RAB36, member RAS oncogene family)
- RAE1 (ribonucleic acid export 1)
- RIMS2 (regulating synaptic membrane exocytosis 2)
- RUNDC3A (RUN domain containing 3A)
- RUNX1 (RUNX family transcription factor 1)
- SERHL2 (serine hydrolase like 2)
- SERPINA1 (serpin family A member 1)
- SERPINF2 (serpin family F member 2)
- SLC44A1 (solute carrier family 44 member 1)
- SLC6A6 (solute carrier family 6 member 6)
- SLC7A1 (solute carrier family 7 member 1)
- SLN (sarcolipin)
- SLPI (secretory leukocyte peptidase inhibitor)
- SPTAN1 (spectrin alpha, non-erythrocytic 1)
- STK11 (serine/threonine kinase 11)
- SULT2A1 (sulfotransferase family 2A member 1)
- SWAP70 (switching B cell complex subunit SWAP70)
- SYDE1 (synapse defective Rho GTPase activating protein 1)
- TET3 (tet methylcytosine dioxygenase 3)
- TGFBI (transforming growth factor beta induced)
- TMEM8B (transmembrane protein 8B)
- TMPRSS2 (transmembrane serine protease 2)
- TRAF4 (TNF receptor associated factor 4)
- TRIM48 (tripartite motif containing 48)
- VNN2 (vanin 2)
- VPS50 (VPS50 subunit of EARP/GARPII complex)
- ZMAT4 (zinc finger matrin-type 4)
- ZNF589 (zinc finger protein 589)
- ZNF639 (zinc finger protein 639)

Decreased expression (99):
ZNF510 TMSB15A PITPNM1 ACSF2 TUBA3C NLRX1 RAB3IL1 ADAM15 CDKL3 CCDC9 ZFP69B KCNN4 F3 NKX3-2 ETAA1 CENPT GNG4 C1QTNF3 RAB3D PTDSS2 THRAP3 CLIC3 MACF1 ZNF701 LSM14B
SLC4A8 ZNF816 GNL3LP1 IPO8 LRP5L S100A4 KIAA0513 AFF4 ADM H2BC11 DUSP8 CTDP1 ELMO3 LY6G6C ZNF276 RIN2 C22orf46P CAMTA2 ZDHHC14 LRP2 ZCWPW1 GAMT KDM5C THBS3 TPRA1
STRN OR7E156P CCNT1 LIG4 TNFRSF14 PLEKHB1 RPL10L ASH1L OLFML3 MTRF1 H4C4 MTNAP1 H2AC13 SPINK5 CDK3 NUDT18 ZMYM3 BAHCC1 ERN2 RNF126P1 HOXC10 DNM1 SMCO4 ARHGDIG IRAK4
CDC25A CWC25 IRF6 ZNF675 H2AC18 SNAI2 RAPGEFL1 FBXW12 FILIP1L AGMAT SYCP2 ZNF428 ARL15 DAGLA FAM169A FBXO31 C5AR2 ZNF446 MED9 CLUHP3 PRICKLE3 CHKB ABCA11P RNF39
